# Saracatinib

Organism: Homo sapiens
Source: Harmonizome dataset DeepCoverMOA Drug Mechanisms of Action
Set type: drug perturbation
Association: gene-small molecule associations by differential expression of gene following small molecule perturbation
Measurement: protein expression by mass spectrometry

High expression (100):
HMGCR, FDFT1, MSMO1, HMGCS1, IDI1, FGFBP1, TSPAN3, SQLE, STARD4, APOB, SCD, CYP51A1, MVK, ACSS2, MPZL2, CD63, DHCR7, ACAT2, HSD17B7, NCOA4, LSS, SLC16A6, PCSK9, HAS3, ERG28,
SC5D, NDFIP1, LIPH, MVD, NBR1, LPIN1, TMEM59, DHCR24, LDLR, RABEP2, DUSP4, SLC49A4, LAPTM4A, TMT1A, FDPS, CD55, IFIT1, ARG2, TAX1BP1, GRB7, SDCBP, FGFR4, RNF13, IFITM3, MAP1LC3B2,
NEU1, TFPI, NDRG1, TM7SF3, MMAB, SERPINB1, LAMC2, TRIM2, CDKN1C, CASP9, IDH1, ABHD3, SGMS2, SCNN1A, NSDHL, PTTG1IP, RREB1, NDFIP2, NOTCH3, TRERF1, CBR3, ALDOC, SAYSD1, FADS1, TMEM135,
PTPRU, GDF15, PLPP2, GNE, ITM2C, FOXC1, GCH1, FAR1, PBXIP1, PTPRF, PTPRD, ERBB3, LRP10, PTPRS, F2R, SLC25A1, BBS10, CCDC112, MISP3, PLAU, ELOVL6, NT5E, FBXL2, HBA1, PCMTD1

Low expression (100):
ARHGAP44, PLEKHH2, ASAH1, CPA4, F3, RHOBTB3, ID1, PPT1, ODC1, COL14A1, KIF18A, TFR2, CCN1, SYDE1, GEMIN6, PACRGL, FRS2, MAGEF1, PLK1, CDC20, UBE2S, NET1, DEPDC1B, CLN5, ATXN1L,
CCNB1, TOP2A, CLSPN, CDCA3, GLCCI1, HPS1, CCNA2, CTNNAL1, KIF22, CDCA2, ENC1, SPAG5, TPX2, TTLL4, BUB1, PWWP2B, AURKA, RRM2, STK17A, NAV3, PCLAF, GTSE1, PDSS1, CENPF, USPL1,
CHST7, KIF11, CCNB2, ANLN, NAAA, ENTPD7, ARHGAP19, PROM1, PRAF2, VSIR, RFLNB, WWC1, SERPINE1, KNSTRN, USP37, ISL2, CDC7, DONSON, SACK1D, MCM10, MSLN, ARHGEF17, ELAPOR2, ADIPOR1, ERVMER34-1,
SEMA7A, TK1, IVNS1ABP, THBS2, UBE2E2, SLC7A1, KLHL2, ARSK, CDC25B, KIF20A, SLC3A2, TAX1BP3, FBXO31, RUBCN, HES1, KIF2C, TACC3, KIF20B, OBI1, PROSER2, TNFRSF10B, CUEDC2, CKAP2, BUB1B, GALNT18

Link: https://pubchem.ncbi.nlm.nih.gov/compound/10302451
